Organism: Homo sapiens
Source: Harmonizome dataset LINCS L1000 CMAP Chemical Perturbation Consensus Signatures
Set type: small molecule perturbation
Association: gene-small molecule associations by differential expression of gene following small molecule perturbation
Measurement: gene expression by L1000 assay

Increased expression (188):
STIMATE, DOK4, LIMK2, PMAIP1, LILRB2, SPON1, HOOK1, ATP10A, MYRF, ATG3, P2RX1, PID1, GAB2, RPP38, FCHO1, RPL39L, THOC7, STX11, LILRA3, PLS1, AOPEP, ZNF185, DSC2, DUSP7, KCNK5,
CES1, SQOR, GJB1, R3HDM2, TMPRSS4, LILRA1, RPL30, RPL27, F2RL1, LMCD1, MYT1L, APCS, MICAL2, TLE4, PRELP, PRMT2IP, ALOXE3, RASSF7, HTR2A, NOP56, CLDN16, CLDN1, CACNA2D3, GTPBP3, SLC16A5,
EFCAB14, MYD88, STK17B, VCAN, ESF1, FAM30A, BAAT, RPS21, TNFSF9, COMP, AREG, TNFSF4, ARIH1, CYP4F2, ANXA3, PILRA, SST, COL10A1, CEP170B, SLC43A3, KLK7, PDXK, SLC66A2, KLK8, PAWR,
ZNF350, MXD1, KPLCE, GRHL2, PTGER2, FGL1, TTR, NDST2, COL5A2, IQSEC3, LILRB3, KHDRBS2, ASRGL1, ACVR2A, SERPINA10, DYNC1LI1, CD200, RPAP1, AVEN, F9, BIK, TBL1XR1, BAHD1, MAMLD1, CA6,
RPS24, ZNF444, MGAT3, UGP2, DAPK1, FGF21, PANK2, EHD4, CENPB, FOSL2, EBAG9, FAM174C, ADH5, DDRGK1, TCF7L2, ARL4D, RASAL1, ARID3B, CORT, IRF4, UPK3B, ATP10B, NAMPT, EIF2B2, FHOD3,
PRND, NCKIPSD, UBE2J1, RPS7, NPR1, GATA6, TM2D3, LRRC20, F2, ZFTRAF1, ZC3H13, THSD4, HPSE, FAAH, CHST15, PHKB, SH3GL3, GCNT4, CADM1, OR2H1, ESD, NLRP3, INTS8, SERPINI2, PWWP3A,
GSDMD, APOA1, MEST, HOXC13, GPX2, CCDC69, WWC2, P2RY2, PTGIS, CYP2D7, HSD11B1, WT1, COG4, CBX2, ENTREP2, NOD2, DDN, CALB1, SERTAD3, UGT2B15, PDLIM2, RLN2, SEC61A2, IL15, LAMC2,
LRRC8D, PPP6R1, ITGA2B, F7, TMA7, EREG, ZC2HC1A, SFT2D2, MAB21L4, EPPK1, GABRA5, DMAC2, TECPR2

Decreased expression (211):
APOE, SCIN, MGP, FCGBP, MICALL2, CPED1, FYN, ADAT1, TEX15, UBE2L3, STK39, STAB2, SCARB2, IKBKE, EPS8L1, PHKA1, SH3BGRL, PLEKHB1, MDK, PLPP3, NOD1, EPCIP, CSN3, RUNX2, ARMCX6,
INPP5J, PLP2, PIK3IP1, M6PR, TCN2, ANKRD49, SDHA, ATP6V0A4, RSPH14, DAB2, TMEM255A, CD3D, METTL17, LGALS9, ZKSCAN8, CADM4, CIAO3, PRKAB1, EN2, MREG, A2M, TRPM8, SDHAP1, TREM2, KAZN,
CROCCP3, TRAF1, FAM120C, NINL, NEU3, CSRP2, PCGF2, CITED1, NRN1, NLGN1, CD83, MCHR1, ARSB, MAGED2, NONO, LITAF, GNAT3, GSTT1, PIK3C3, TMEM120B, NAIP, CD63, EMP3, GRIA2, KRT33B,
MAN1C1, ATP1B2, TNMD, TRPA1, HOXA5, DSCR4, AMPD3, PRPS1, B4GALT3, SFI1, SETMAR, EMC1, APOC1, NRIP3, NAV2, B3GALT5, FAR2, RENBP, DRC4, CWC25, TMBIM6, ACO1, ITGA2, ADORA3, C1QB,
PPIL2, SULT1A2, PSD3, IPO13, KAZALD1, COLGALT2, SCNN1G, ACKR5, PPFIA4, LCK, CA5A, OAZ3, MED17, TMEM51, SDR39U1, OAT, LHFPL2, MYLIP, GLB1L, MGAT4A, TCP10L3, EPS8, PDK2, GPSM3, TP53AIP1,
GEM, ALDH9A1, MINAR1, CD59, CDKAL1, KRT38, LAMA1, TIMP4, AFF3, PDCD6, GPD2, COQ7, ATP8B4, C1QA, ACP6, SMARCA1, SEMA3E, MCOLN3, CABIN1, NCAPH, FGF2, CXCL14, MAPK10, UFC1, DCSTAMP,
GGT1, MARCKSL1, TPST2, MCCC2, CRY1, PITPNC1, GDNF, LTB, COL6A3, ACADVL, ARID5A, SMAD9, SUSD5, HMGA2, SLC12A3, LY6G5C, TRMT2B, HOXA7, DNAJC4, ARNT2, KLRB1, DCT, CD247, NRAP, GGTLC1,
SPRING1, XPNPEP3, NUDT7, CPEB1, TRIM9, CDK5, TFAP2B, HLA-DRB6, CS, PSMB3, MAGEC3, TXN2, DIO1, USP36, ASB8, SLC1A6, TXNRD3, RAB13, MMP20, INPP5K, SP140L, LYZ, MANBA, ARMCX1, COX8A,
MINPP1, OR2B6, COG7, RPL23AP32, MIS18A, EPB41L5, EGF, DEXI, PPP2R5A, HLA-DQB2, RNASE6

Set: BRD-K35975002
